Rathyronine
Homo sapiens, Enrichr library LINCS L1000 Chem Pert Consensus Sigs

Set type: genes differentially expressed after treatment with a drug or compound
Resource: https://maayanlab.cloud/sigcom-lincs/#/Download

Up-regulated or higher (248):
AKR1C1, ADORA2B, GPRC5A, ZNF91, ATAD2, EZR, IFIT1, EIF4G1, USP18, RAB38, SOX11, S100A2, CHORDC1, MBP, CHFR, FAR2, ACTN4, AQP3, PLAC8, PARM1, ISG15, CFAP20, TNS1, OIP5, NIP7,
CUX1, NREP, YBX3, ITGA8, MYO5C, FABP5, COCH, EHD4, CAV1, PBX3, GNA14, MFAP2, MXRA7, LOXL1, PAX5, COG7, CXADR, MMP10, CEACAM6, A2M, TNFAIP8, MZB1, AOPEP, MS4A3, SMU1,
KLF6, MTAP, HACD3, SMIM8, HSPH1, ZMYND8, FGFBP1, GINS2, ALCAM, INSR, MS4A1, ATF7IP, HEATR1, RGS3, CCN2, REC8, RAB32, DCAF16, GATAD2A, MX1, RAB8A, CST7, ALOX5AP, RAD51AP1, ADH1B,
LITAF, LSP1, EXPH5, MAPKAPK3, FSCN1, MYO1B, PIP, AKAP12, ST3GAL5, CREB1, PRTN3, UBE2G2, PAFAH1B3, IFI27, SCNN1A, TMCC1, BTG3, CARMIL1, HLA-DPA1, ZNF107, EPB41L4B, ORC6, NKX2-1, FBN2, SCGB1A1,
HOXB2, ATP8B1, CHD9, GSTA1, LGALS3BP, MPO, HPGD, FTO, CEACAM5, PTBP3, HOMER3, LBH, GOT2, NVL, AZU1, JCHAIN, LAMP3, SLC38A1, MFAP4, LPP, PAK1, NDNF, CDCA4, PPP1R14B, AZGP1,
SNX7, PDSS1, RGCC, HSPA2, SOX2, THBD, ITGA4, EREG, PRKCB, IFI44L, ELN, KRT13, CACNA2D2, OGFOD1, JMJD6, RFC2, NEBL, AKR1C2, STK10, SLC7A6, TRIM22, COTL1, CTNND1, IRX5, ESRP2,
CSRP2, RRAGD, CEACAM1, ZNF3, TUBA4A, SFTPB, CARD10, CYP4F3, FHOD3, CELF2, PTHLH, TIMP3, ESRP1, SELENOP, KLF7, AEBP1, DCLRE1C, RYBP, ETS1, TSEN2, SLC27A2, TUBB6, HCLS1, NNAT, KRT19,
ARHGDIB, SELENBP1, SRC, CORO1A, PON3, CD52, DCK, IGFBP2, NT5DC2, AUTS2, DENND1B, POU2AF1, COL4A3, MALL, HLA-DQA1, ARMCX2, PEG10, AHCYL2, AXL, ZBED2, SCAF4, RPS6KA1, KDM5A, DACH1, CD79A,
NUCKS1, GPNMB, ADGRG2, TMEM45A, TSPYL5, FEN1, PRELP, TCL1A, CYP4B1, CYP2A6, ST6GAL1, TOX3, SORL1, CTSG, TARP, NFATC3, TNNC1, TPBG, GLS, SLC39A8, SIRT3, RARRES2, PYCARD, IRF9, SCAF11,
QDPR, CPA3, WFDC2, BAZ1A, CRABP2, DNMT3A, TRIM14, SCYL2, CLEC11A, FNDC3B, TM7SF3, SERPINB9, AHNAK2, MCM10, MMP9, SALL2, SFTPD, LPCAT1, FBLN5, SMAD1, CD9, SDC1, STK26

Down-regulated or lower (245):
SCN3A, S100A8, GREB1, SLC7A1, HMGA1, PDZK1IP1, ACLY, NCK1, PSAP, TM9SF3, EIF3D, SERPINB4, CLCN3, GLUD1, GFAP, TBXAS1, SAT1, SST, NID2, TFPI, BHLHE41, CTSB, TM4SF1, MT1M, NQO2,
ECI2, S100A9, ID4, VCAN, IGHMBP2, CCNG2, IARS2, GPATCH8, STUB1, RTN1, ABCA8, ANPEP, SLC1A3, PLCB1, KLK6, FSD1, VNN1, NRCAM, SERPINI1, NPAS3, TWF1, HBB, NOTCH2, PAMR1, ITGA7,
CEBPB, TMEM158, CXCL3, QPCT, DRC9, ADAM28, CXCL6, GPAA1, KLF4, SCRG1, DSP, EDN3, CPM, GAS7, CDKN1A, ANKMY2, GADD45A, TRAPPC3, DEFA6, ESR1, CHST2, ZFAND6, SMOX, BZW2, SCD5,
GABBR1, LCN2, SOX17, ABCC4, HEXB, SOX9, RSL24D1, RETSAT, SGK1, GRIA2, CYP1B1, CXCL5, XBP1, IGFBP1, EPHB6, OLIG2, PRDX4, MPPED2, VCAM1, LGR5, CSRP1, COL15A1, CST1, PPOX, PSMD6,
PF4, PIEZO1, ADAMTS1, SRGN, ITM2A, CAPZA2, MSLN, SRRM2, PDZRN3, REG1A, NT5E, RARRES1, EGR3, MMD, S100A7, NDP, PDK4, SPRY1, ATP2B1, CBS, REG1B, BAG3, CXCL8, VPS28, PSMA4,
GBP2, AKR7A3, IFI30, GNG10, SOCS3, ELOVL5, NPRL2, PI3, CSGALNACT1, HMG20B, MAN1A2, ARHGAP5, TESC, APOBEC3B, SUV39H1, CNDP2, VSIG4, DNAJC12, CTSA, CHMP2A, RAMP1, DPP4, NR4A1, GULP1, HOPX,
HAT1, CHL1, PCCA, KYNU, EFNB2, GOLGA4, NRGN, ATF3, TKTL1, SESN1, GGT1, CHI3L1, DEFA5, TKT, SFRP1, MAPKAPK5, MMP7, EMID1, CNN1, SLC38A2, SLC39A14, NUDT11, SLC30A1, MT3, ST18,
LMO4, SATB2, PLPP3, TM4SF4, ARHGAP6, NCKAP1, LEF1, GNG11, FLOT1, PTCH1, AOC1, PPBP, DNAJA3, GPM6B, NAMPT, CNR1, ERGIC3, HMGCS1, SOD2, GTF2B, PPARD, GABRP, TSC22D1, PLA2G2A, DOCK9,
IMPA1, JAK2, CPSF1, SLC4A4, RAB1A, HMOX1, SERPINB6, EVI2A, NDFIP1, GLRX, TIMP4, RGS4, CLU, YES1, PDGFRA, PMP2, PSAT1, RAB33A, PROM1, PDE1A, CXCL2, ADAM9, TNFAIP2, CD36, COL3A1,
YPEL5, REG3A, AHR, CHI3L2, MT1G, NEU1, NPTX1, GAD1, E2F2, ADAMTS5, APOLD1, TXNIP, BTBD3, MAOB, EPS8, PRSS3, ACTG2, CD46, EIF2AK1, CST3
